# Requires Balanced Csf-1 Csf-2 GSE143823 3

Organism: Mus musculus
Source: Enrichr library RNAseq Automatic GEO Signatures Mouse
Set type: genes differentially expressed between conditions of a GEO RNA-seq study

Up-regulated or higher (250):
Mmp12, Trem2, Fbxo36, Tceal9, Rps3a2, Gm3739, Arl6, Arl3, Gng11, RP24-160I20.1, Ccl3, Zic1, Trim47, Cd59a, Cfap144, Hacd2, Ooep, Zbtb18, Cfap298, B9d1, P3h3, Plpp1, Fam216a, Cst7, Siglech,
Usp2, Mrc2, 2810039B14Rik, Cystm1, Fahd2a, Akr1e1, Zfp606, Sorbs2, Cetn4, Zfp428, Camk2n1, Apoo, Csrp2, Serpinf1, Cetn2, Vegfb, Ift74, Aga, Pon3, Ecscr, Cfl2, Hemk1, Nme5, Abhd6, Hspb8,
Abat, Mlf1, Gal3st4, mt-Atp8, Tmem179, Fabp3, Wfdc2, Gmpr, Tm2d3, Grap, Sbspon, Immp1l, Dydc2, Htr2c, Rnf227, Tekt2, Itga6, Rnase4, Lrrc51, Ccl24, Lrrc23, Pfn2, Gsta4, Gp9, Ift43,
Pecr, Cbr1, Sult1c2, Gm28438, Prcd, Gm3488, Ecrg4, Dgcr6, Arnt2, Map1lc3a, Pierce2, Hmgn1, Gpr34, Pcdh7, Tceal8, Necab2, Gm3248, Mrps6, Ccnd1, Tceal1, Tmem100, H2bc4, Rasgrp3, Syngr1, Gdf11,
Bex2, Maneal, Cd9, Bex3, Ccdc74a, Spink8, Fam163a, Rida, Socs2, Vkorc1, Dclk1, Epdr1, Hdac11, Hivep3, Mdk, Kcnip3, Tpd52l1, Nicn1, Prelid2, Fxyd6, Gpx8, Cimap3, Iftap, Stard3nl, Arl2,
Clmb, Spp1, Mia, Btbd3, Ccl4, Rps3a3, Lamtor3l, Tmem14a, Coprs, Tmem37, Syngr3, Dynlrb2, Ube2ql1, Fbln1, Crip2, Hmgcll1, Sft2d1, Phyhd1, Morn2, Hpgds, Copz2, Gstm2, Tmem9, Tmem273, Lpl,
Scoc, Cntf, Arl4a, Rdh14, Meig1, Slc1a3, Eeig2, Cryab, Nr2f2, Rnf7, Lrrc17, Gm8797, Ch25h, Nenf, Tspan4, Msrb2, Sox4, Capsl, Tjp1, Rhoc, Mettl26, Ccdc90b, Eci1, C1qc, Mylip,
Ebpl, Lamp5, Pnp2, Sco2, Basp1, Rbp1, Gm3636, Mt3, Dtd1, Thrsp, Cnrip1, Cd63, Enho, Inka1, P2ry12, Sall1, Cmtm8, Pigp, Chchd10, Ttc21a, Maf, Pdlim4, Ttll4, Rd3, Plp1,
Rsph10b, Il1rl2, Ank2, Yae1d1, Rsph9, Gm17546, Pcp4l1, Map3k13, Gabbr1, Pla2g12a, C1qtnf5, Fundc2, Chchd6, Prr32, Naa35, 1700020N01Rik, Fdx1, Ermap, Ifi27, Adgrl1, Coq7, Xlr, Rhobtb1, Pmepa1, Adora3,
Mmp11, Upk1b, Phpt1, Thyn1, Cibar1, Prdx4, Odad2, Adprm, Cfap68, Calml4, Scg5, Gadd45g, Mpc1, GM21860, Zfhx3, Hmgn3, Gstm5, Tbc1d24, Pcdhga8, Rgs10, Mgll, Epn2, Gm21748, Arhgap5, Bckdhb

Down-regulated or lower (250):
4930523C07Rik, AB124611, Abcg3, Acp5, Add3, Adgre4, Adgre5, Adss1, Aldh3b1, Anxa2, Arhgap26, Arhgap9, Arhgef10l, Atg7, Atp1a3, B4galnt1, B4galt5, Bcl3, C3, Capn2, Cast, Cblb, Ccdc125, Ccdc69, Ccr2,
Cd244a, Cd300e, Cd300lb, Cd300ld, Cd38, Cd44, Cdc42ep2, Ceacam1, Cebpb, Cers6, Cfap43, Cfp, Chil3, Ciita, Clec12a, Clec4a1, Clec4e, Clec4n, Cnn2, Csf2rb, Ctla4, Cyb5r4, Cybb, Cyfip2, Cyp4f16,
Cyp4f18, Cyria, Cytip, Dedd2, Dna2, Dok3, Dpep2, Dpp4, Dram1, Dusp1, Dusp5, Emilin2, Eno3, Eps8, Exosc10, F10, F13a1, Fam107b, Fam234a, Fam43a, Fcgr4, Fcrl5, Fes, Fgr, Flna,
Fyn, G6pdx, Gcnt2, GM14548, Gm5150, Gm5641, Gpr141, Gpr18, Gpr35, Grk3, Grk6, Gsr, Gvin3, Gyg1, Hck, Heg1, Herc4, Hp, Hpcal1, Ier2, Ifi204, Igkv13-84, Ikzf3, Il1b, Il2rg,
Il31ra, Iqgap1, Irak3, Irak4, Irf7, Itga4, Itgal, Itgb2, Itgb7, Jaml, Klf10, Klf2, Klra2, Ldlr, Ldlrad3, Lgals3, Lilrb4a, Lrrc8c, Lrrfip1, Lsp1, Ly6a2, Ly6c2, Ly6i, Malt1, Map4k1,
Mapkapk3, Mbd2, Mcemp1, Mcmbp, Mcub, Me2, Metrnl, Mgst1, Mical1, Mocos, Ms4a4a, Ms4a4c, Ms4a8a, Msn, Myo1g, Nab1, Nabp1, Nadk, Napsa, Ncf2, Ncf4, Ndrg1, Nedd9, Nfe2, Nfil3,
Nlrx1, Nod1, Nr4a1, Nuak2, Nxpe4, Oasl2, Pilra, Pilrb1, Pilrb2, Pira2, Pirb, Pla2g7, Plaur, Plbd1, Plec, Plin2, Plp2, Plxnc1, Pmaip1, Pparg, Prkch, Prr5l, Pstpip1, Ptpn1, Ptpn6,
Pygl, Rab19, Rac2, Rara, Rasa3, Rasgrp2, Rasgrp4, Rassf5, Rbms1, Rbpms, Relt, Rassf4, Ripk1, Ripor2, Rnf144a, RP24-176A1.3, Rras, Runx2, S1pr4, S1pr5, Samhd1, Sell, Sema4a, Septin9, Sh2d1b1,
Sik1, Sirpb1a, Sirpb1b, Sirpb1c, Slc22a15, Slc2a6, Slc44a2, Slc66a3, Slfn1, Slfn2, Slk, Smpdl3a, Smpdl3b, Snd1, Xdh, Sorl1, Sp100, Spn, St3gal1, St3gal4, Stap1, Stat3, Stat5b, Stk17b, Stk38,
Stx11, Syk, Tagln2, Tbc1d10b, Tgfbi, Tgm2, Thbd, Themis2, Tiam2, Tkt, Tmc6, Tmem51, Tmem71, Tnfrsf1b, Lcp1, Tpd52, Tpm4, Tppp3, Treml4, Tubb6, Vav3, Vill, Vim, Vopp1, Zyx

Study: GSE143823
